Experiment: ESRRB MUT MOUSE GSE8434 CREEDSID GENE 1047 UP
Species: Mus musculus (genes given as human orthologs)
Database: ChEA3 benchmark signatures
Content: genes that go up after a single transcription factor is knocked out, knocked down or overexpressed (GEO study)

Genes (185):
ABI3BP, ADAMTS20, ADGRB3, AGTR2, ANXA1, ANXA5, APLP1, APOA4, ARHGAP33, ARSJ, ASIC3, AVIL, B4GALNT4, CADM1, CADPS, CAMK2D, CCL11, CENPE, CHGB, CHODL, CHST9, CLDN22, CLDN23, CLTRN, CNTN1,
CNTN6, COL1A1, COL5A1, COL6A3, COL8A2, CPNE4, CSF2RBP1, CTNND2, CYTH4, DHDH, DKK2, DLX5, DMP1, DNER, DPP10, DPT, DSE, EBF3, ECEL1, EFNB3, EGFL6, EGR1, EGR2, ELAVL2, ELAVL4,
ENO2, ENTPD3, EPHB1, ERCC6, F13A1, FABP4, FAM20A, FAP, FBXO32, FGF12, FKBP1B, FOXD1, FOXG1, FRAS1, FRMD3, FUT9, GAP43, GASK1B, GATM, GCG, GDF10, GNAZ, GPC3, GRIP1, H2BC27P,
HEY2, HHATL, HS3ST4, IBSP, ICAM1, ID4, IGSF1, IL1RAPL2, ISL1, ITGB8, KCNA1, KCNK2, KCTD8, KHDRBS3, KIF20A, LRFN5, LRP11, LRRTM4, LY6E, LY86, MALAT1, MAPT, MATN2, MBP, MEX3B,
MKI67, MMP13, MMP9, MPZ, MUC15, MYL1, NAP1L2, NAP1L5, NDRG4, NEFH, NEFL, NEFM, NFE2, NPL, NRN1, OC90, OMD, OSR1, OTOG, PCDHA2, PCDHB9, PCP4, PDGFC, PHEX, PIRT,
PMP2, PMP22, PNPLA3, POSTN, PPFIA2, PPP1R1C, PPWD1, PRPH, PRX, PTPRZ1, RAB39B, RAB6B, RASSF4, RBFOX1, RBM46, RESP18, RGS16, RGS7, RNU7-1, RTN1, RUNDC3B, S100A6, SALL2, SCG3, SCG5,
SCN10A, SCN11A, SGPP2, SLC17A6, SLITRK1, SLITRK4, SMARCA1, SNAP25, SOX2, SPNS2, SSC4D, STMN2, STRIP2, TAC1, TECTA, TECTB, TENT5A, THBS4, THSD7A, TLL2, TMPRSS5, TMTC2, TNC, TPPP3, TSPAN8,
TTC9, TTR, TUBB3, TULP2, TWIST1, UCHL1, USH1C, VAT1L, VGLL3, XIST
